# LJP005 MCF10A 24H-PF-431396-1.11

Organism: Homo sapiens
Source: Enrichr library LINCS L1000 Chem Pert
Set type: genes differentially expressed after treatment with a drug or compound
Resource: https://clue.io/

Up-regulated or higher (78):
- H2AC6 (H2A clustered histone 6)
- APOD (apolipoprotein D)
- CRYAB (crystallin alpha B)
- RNASET2 (ribonuclease T2)
- XIST (X inactive specific transcript)
- MMP7 (matrix metallopeptidase 7)
- TSC22D3 (TSC22 domain family member 3)
- STON1 (stonin 1)
- S100A9 (S100 calcium binding protein A9)
- ITGAM (integrin subunit alpha M)
- CRABP2 (cellular retinoic acid binding protein 2)
- CAPN1 (calpain 1)
- MX2 (MX dynamin like GTPase 2)
- NPDC1 (neural proliferation, differentiation and control 1)
- TRIM22 (tripartite motif containing 22)
- FHL1 (four and a half LIM domains 1)
- TRIM16 (tripartite motif containing 16)
- GPNMB (glycoprotein nmb)
- SPP1 (secreted phosphoprotein 1)
- KLF4 (KLF transcription factor 4)
- FCGBP (Fc gamma binding protein)
- H2BC12 (H2B clustered histone 12)
- H1-2 (H1.2 linker histone, cluster member)
- F13A1 (coagulation factor XIII A chain)
- PDZK1IP1 (PDZK1 interacting protein 1)
- TNFSF10 (TNF superfamily member 10)
- TNS3 (tensin 3)
- MUC1 (mucin 1, cell surface associated)
- H2BC5 (H2B clustered histone 5)
- FLNB (filamin B)
- SRGN (serglycin)
- IFI27 (interferon alpha inducible protein 27)
- EHD3 (EH domain containing 3)
- MXRA5 (matrix remodeling associated 5)
- REG1A (regenerating family member 1 alpha)
- CFB (complement factor B)
- TACSTD2 (tumor associated calcium signal transducer 2)
- PROM1 (prominin 1)
- VAT1 (vesicle amine transport 1)
- ISG15 (ISG15 ubiquitin like modifier)
- NEAT1 (nuclear paraspeckle assembly transcript 1)
- DEPTOR (DEP domain containing MTOR interacting protein)
- CDH3 (cadherin 3)
- S100A8 (S100 calcium binding protein A8)
- HOXC6 (homeobox C6)
- KRT4 (keratin 4)
- EGFL6 (EGF like domain multiple 6)
- PLEKHB1 (pleckstrin homology domain containing B1)
- MYL9 (myosin light chain 9)
- AQP3 (aquaporin 3 (Gill blood group))
- GSTZ1 (glutathione S-transferase zeta 1)
- H2BC12L (H2B clustered histone 12 like)
- ESR1 (estrogen receptor 1)
- COL11A1 (collagen type XI alpha 1 chain)
- CFD (complement factor D)
- BCL3 (BCL3 transcription coactivator)
- KRT19 (keratin 19)
- SLC2A3 (solute carrier family 2 member 3)
- DMBT1 (deleted in malignant brain tumors 1)
- SULF1 (sulfatase 1)
- VCAN (versican)
- SELENBP1 (selenium binding protein 1)
- LDOC1 (LDOC1 regulator of NFKB signaling)
- PPL (periplakin)
- BCL6 (BCL6 transcription repressor)
- GJA1 (gap junction protein alpha 1)
- FILIP1L (filamin A interacting protein 1 like)
- ADIRF (adipogenesis regulatory factor)
- ITGB2 (integrin subunit beta 2)
- NFIL3 (nuclear factor, interleukin 3 regulated)
- NEFL (neurofilament light chain)
- PLAC8 (placenta associated 8)
- STK38L (serine/threonine kinase 38 like)
- FABP4 (fatty acid binding protein 4)
- MFAP5 (microfibril associated protein 5)
- CDKN1A (cyclin dependent kinase inhibitor 1A)
- LXN (latexin)
- IFITM1 (interferon induced transmembrane protein 1)

Down-regulated or lower (28):
- ACSL3 (acyl-CoA synthetase long chain family member 3)
- ADH5 (alcohol dehydrogenase 5 (class III), chi polypeptide)
- ANP32E (acidic nuclear phosphoprotein 32 family member E)
- AP1S2 (adaptor related protein complex 1 subunit sigma 2)
- ATP1B1 (ATPase Na+/K+ transporting subunit beta 1)
- CAMK2N1 (calcium/calmodulin dependent protein kinase II inhibitor 1)
- CPS1 (carbamoyl-phosphate synthase 1)
- DDX3Y (DEAD-box helicase 3 Y-linked)
- DUSP6 (dual specificity phosphatase 6)
- EIF5 (eukaryotic translation initiation factor 5)
- FOSL1 (FOS like 1, AP-1 transcription factor subunit)
- GTPBP8 (GTP binding protein 8)
- H4C3 (H4 clustered histone 3)
- HLA-DQA1 (major histocompatibility complex, class II, DQ alpha 1)
- HSPA8 (heat shock protein family A (Hsp70) member 8)
- ITM2A (integral membrane protein 2A)
- KDM5D (lysine demethylase 5D)
- MAP7 (microtubule associated protein 7)
- MICAL2 (microtubule associated monooxygenase, calponin and LIM domain containing 2)
- PCDH9 (protocadherin 9)
- PHLDA1 (pleckstrin homology like domain family A member 1)
- PSRC1 (proline and serine rich coiled-coil 1)
- RPS4Y1 (ribosomal protein S4 Y-linked 1)
- SATB1 (SATB homeobox 1)
- SCGB2A2 (secretoglobin family 2A member 2)
- SDC2 (syndecan 2)
- TNPO1 (transportin 1)
- USP7 (ubiquitin specific peptidase 7)
